Momelotinib
Homo sapiens, Enrichr library Proteomics Drug Atlas 2023

Set type: proteins whose abundance changes after treatment with a compound
Resource: https://www.nature.com/articles/s41587-022-01539-0

Up-regulated or higher (147):
ZNF805, WDR53, CYP4V2, FBXL6, CALHM2, CDC37, NAXD, F2, MLYCD, LTBR, MKNK2, ANKRD46, CCNT1, CD63, MIB2, SEC14L2, PLEK, SH3YL1, TMEM59, EAF1, RREB1, ESPN, CCDC158, CLK1, CERK,
PREX1, MYL9, CEP89, CCNT2, LAMP1, NGRN, CLK4, ERN1, TTC14, RNF130, MFGE8, GRN, APOE, APOB, SPINT2, DALRD3, SLC39A3, ZNF274, ITM2B, FBXO10, RELB, SERPINE2, SGSH, TNFRSF10B, VTN,
RETREG1, EIF4EBP2, SESN2, SNIP1, TAX1BP1, ICAM5, PLAU, MR1, LAPTM4A, NDFIP2, GPATCH2L, NR4A2, IGFBP3, ASB13, PLIN2, TMED3, FTH1, UGCG, PLEC, MTG2, AREG, SQSTM1, RETSAT, ITM2C, ADIPOR1,
RNASE4, FGF19, TSPAN3, NME3, RNF149, HTD2, PDE9A, IFNGR1, ATF3, LIPH, MYO18B, B4GALT5, PLEKHH2, ENO1, KDELR1, MAP4, PIP, UNKL, NR4A1, TMEM106B, VCF1, GM2A, F2RL1, SIRT7, DAP,
CLN3, BMERB1, TNFRSF10D, ORC1, DAPK1, SLC38A12, NCOA4, NUCKS1, STX6, NDFIP1, CPN1, SPPL2B, INHBA, BRD9, SLC7A11, SERINC1, SPIN2B, IGFBP5, IL10RB, NRP1, SLC30A1, GINM1, NDOR1, DUSP4, CLK3,
RHOB, NTSR1, POLR1D, CEP85L, SLC4A2, FGB, MAP1LC3B2, NOP2, COL14A1, CDCP1, HBA1, PAH, E2F3, F5, RNF13, RBM4, GDF15, TNFRSF1A, C1QTNF3, NRXN3, ZFP36, RHBDF2

Down-regulated or lower (146):
- ABCA7 (ATP binding cassette subfamily A member 7)
- ADGRF1 (adhesion G protein-coupled receptor F1)
- AHI1 (Abelson helper integration site 1)
- AKAP12 (A-kinase anchoring protein 12)
- AMD1 (adenosylmethionine decarboxylase 1)
- AMN1 (antagonist of mitotic exit network 1 homolog)
- ARHGAP23 (Rho GTPase activating protein 23)
- ARHGEF39 (Rho guanine nucleotide exchange factor 39)
- ATF6B (activating transcription factor 6 beta)
- BHLHE40 (basic helix-loop-helix family member e40)
- BRIP1 (BRCA1 interacting DNA helicase 1)
- BRWD1 (bromodomain and WD repeat domain containing 1)
- BTBD9 (BTB domain containing 9)
- CBLC (Cbl proto-oncogene C)
- CCDC14 (coiled-coil domain containing 14)
- CDC20 (cell division cycle 20)
- CDC25C (cell division cycle 25C)
- CDCA4 (cell division cycle associated 4)
- CDCA7 (cell division cycle associated 7)
- CDKN3 (cyclin dependent kinase inhibitor 3)
- CDT1 (chromatin licensing and DNA replication factor 1)
- CELSR2 (cadherin EGF LAG seven-pass G-type receptor 2)
- CEP55 (centrosomal protein 55)
- CEP72 (centrosomal protein 72)
- CEP97 (centrosomal protein 97)
- CHRNA5 (cholinergic receptor nicotinic alpha 5 subunit)
- CRADD (CARD and death domain containing adaptor protein)
- CRYBG2 (crystallin beta-gamma domain containing 2)
- CSRP2 (cysteine and glycine rich protein 2)
- CTNNAL1 (catenin alpha like 1)
- CXXC5 (CXXC finger protein 5)
- DAAM1 (dishevelled associated activator of morphogenesis 1)
- DCAF16 (DDB1 and CUL4 associated factor 16)
- DCLRE1A (DNA cross-link repair 1A)
- DDN (dendrin)
- DEPDC1 (DEP domain containing 1)
- DEPDC1B (DEP domain containing 1B)
- DEPDC7 (DEP domain containing 7)
- DIXDC1 (DIX domain containing 1)
- DONSON (DNA replication fork stabilization factor DONSON)
- DZIP3 (DAZ interacting zinc finger protein 3)
- EGR1 (early growth response 1)
- ENOX1 (ecto-NOX disulfide-thiol exchanger 1)
- ENTPD7 (ectonucleoside triphosphate diphosphohydrolase 7)
- ESCO2 (establishment of sister chromatid cohesion N-acetyltransferase 2)
- F3 (coagulation factor III, tissue factor)
- FADS1 (fatty acid desaturase 1)
- FNIP1 (folliculin interacting protein 1)
- GAS2L3 (growth arrest specific 2 like 3)
- GREB1 (growth regulating estrogen receptor binding 1)
- H3C1 (H3 clustered histone 1)
- HELLS (helicase, lymphoid specific)
- HOXB9 (homeobox B9)
- IER2 (immediate early response 2)
- IVNS1ABP (influenza virus NS1A binding protein)
- KANK3 (KN motif and ankyrin repeat domains 3)
- KDM4C (lysine demethylase 4C)
- KIF1B (kinesin family member 1B)
- KMT5A (lysine methyltransferase 5A)
- KNL1 (kinetochore scaffold 1)
- LCORL (ligand dependent nuclear receptor corepressor like)
- LIPE (lipase E, hormone sensitive type)
- MALT1 (MALT1 paracaspase)
- MAZ (MYC associated zinc finger protein)
- METTL6 (methyltransferase 6, tRNA N3-cytidine)
- MGA (MAX dimerization protein MGA)
- MMACHC (metabolism of cobalamin associated C)
- MPRIP (myosin phosphatase Rho interacting protein)
- MRPL20 (mitochondrial ribosomal protein L20)
- MT1E (metallothionein 1E)
- MT1F (metallothionein 1F)
- MT2A (metallothionein 2A)
- MUTYH (mutY DNA glycosylase)
- NABP1 (nucleic acid binding protein 1)
- NES (nestin)
- NEU1 (neuraminidase 1)
- NLGN2 (neuroligin 2)
- NR1D1 (nuclear receptor subfamily 1 group D member 1)
- NR2C1 (nuclear receptor subfamily 2 group C member 1)
- OBI1 (ORC ubiquitin ligase 1)
- OBSL1 (obscurin like cytoskeletal adaptor 1)
- OGT (O-linked N-acetylglucosamine (GlcNAc) transferase)
- OMA1 (OMA1 zinc metallopeptidase)
- PCLAF (PCNA clamp associated factor)
- PEG10 (paternally expressed 10)
- PEX7 (peroxisomal biogenesis factor 7)
- PHF19 (PHD finger protein 19)
- PHLPP1 (PH domain and leucine rich repeat protein phosphatase 1)
- PIAS3 (protein inhibitor of activated STAT 3)
- POLH (DNA polymerase eta)
- PPP2R1B (protein phosphatase 2 scaffold subunit Abeta)
- PRELID1 (PRELI domain containing 1)
- PRELID3B (PRELI domain containing 3B)
- PROS1 (protein S)
- PROSER3 (proline and serine rich 3)
- PRR36 (proline rich 36)
- PSRC1 (proline and serine rich coiled-coil 1)
- RAD51 (RAD51 recombinase)
- RAD51AP1 (RAD51 associated protein 1)
- RFWD3 (ring finger and WD repeat domain 3)
- RGS3 (regulator of G protein signaling 3)
- RHOBTB3 (Rho related BTB domain containing 3)
- RNF4 (ring finger protein 4)
- RRM2 (ribonucleotide reductase regulatory subunit M2)
- RTL8C (retrotransposon Gag like 8C)
- SAPCD2 (suppressor APC domain containing 2)
- SAYSD1 (SAYSVFN motif domain containing 1)
- SFXN5 (sideroflexin 5)
- SIX5 (SIX homeobox 5)
- SLF1 (SMC5/6 complex localization factor 1)
- SMIM12 (small integral membrane protein 12)
- SPAG5 (sperm associated antigen 5)
- SPATA2L (spermatogenesis associated 2 like)
- SPATS2L (spermatogenesis associated serine rich 2 like)
- STK17B (serine/threonine kinase 17b)
- SUV39H1 (SUV39H1 histone lysine methyltransferase)
- SYNE4 (spectrin repeat containing nuclear envelope family member 4)
- SYTL3 (synaptotagmin like 3)
- TAF4B (TATA-box binding protein associated factor 4b)
- TANC2 (tetratricopeptide repeat, ankyrin repeat and coiled-coil containing 2)
- THEMIS2 (thymocyte selection associated family member 2)
- TIAM1 (TIAM Rac1 associated GEF 1)
- TMEM237 (transmembrane protein 237)
- TNFRSF12A (TNF receptor superfamily member 12A)
- TPGS2 (tubulin polyglutamylase complex subunit 2)
- TPM2 (tropomyosin 2)
- TTC31 (tetratricopeptide repeat domain 31)
- TYMS (thymidylate synthetase)
- UBE2C (ubiquitin conjugating enzyme E2 C)
- UBE2J1 (ubiquitin conjugating enzyme E2 J1)
- UBE2T (ubiquitin conjugating enzyme E2 T)
- UHRF1 (ubiquitin like with PHD and ring finger domains 1)
- VPS54 (VPS54 subunit of GARP complex)
- WEE1 (WEE1 G2 checkpoint kinase)
- YAE1 (YAE1 maturation factor of ABCE1)
- ZC3H10 (zinc finger CCCH-type containing 10)
- ZCCHC2 (zinc finger CCHC-type containing 2)
- ZFAND5 (zinc finger AN1-type containing 5)
- ZGRF1 (zinc finger GRF-type containing 1)
- ZNF114 (zinc finger protein 114)
- ZNF165 (zinc finger protein 165)
- ZNF226 (zinc finger protein 226)
- ZNF367 (zinc finger protein 367)
- ZNF552 (zinc finger protein 552)
- ZNF611 (zinc finger protein 611)
- ZNF814 (zinc finger protein 814)
